# SKF-96365

Organism: Homo sapiens
Source: Enrichr library LINCS L1000 Chem Pert Consensus Sigs
Set type: genes differentially expressed after treatment with a drug or compound
Resource: https://maayanlab.cloud/sigcom-lincs/#/Download

Up-regulated or higher (242):
FKBP1A FABP4 ITGA6 SLC2A5 TFPI2 CDC20 GAL ASAP2 TMPRSS2 LRRC59 CXCL1 AURKA HMG20B ANPEP MTUS1 KRT14 RABEP2 CD74 SFRP1 CEACAM5 SOX9 CXCL8 CDKN1A ZEB1 DUSP4
FERMT2 CYTL1 KIF2A C2CD2 ESF1 PTBP2 PRKCA PODXL TOB1 PITPNC1 FOSL1 FAM50A STK17A PCOLCE ELK3 COL9A2 GNL2 DNAJC7 UTP14A CRYBG1 AOC1 DST LAMA2 LMO2 ZNF423
MT1HL1 PTX3 TFF1 IL1RN KIF20A ECPAS CLEC2B MAGEA6 ZNF185 TIE1 KRT20 KIF14 ACTC1 RUNX3 CEACAM7 CYP1A1 CRABP2 ELMO1 LPL RGCC ITPRID2 DDX3X PLK1 LRRFIP1 TIPARP
HLA-DRA KLK3 BIK KLK11 TUBB2A LARS2 A2M ALOX5AP SMTN IER3 KRT15 FSTL1 LAMB1 DROSHA LAMA4 XK SESN1 ID3 SEMA3G ZYX CD93 GPRC5A LEF1 ABCC4 KRT18
SPAG9 TBC1D4 MTIF2 KLC1 TOX3 CAV1 PCM1 HSP90AB1 GATA2 SNX7 ALDH1A3 JMJD6 PITRM1 MARCKS MICAL1 JUP DKK1 CDA TRIM29 PMP22 FNBP1 KPNA4 KPNA2 CARD10 MT1H
RAI14 S100P CA12 COTL1 PHLDA2 IGFBP6 RND3 CEACAM1 CCNB2 CYP3A5 COLEC12 RBM28 BLCAP NNMT BASP1 DDX39A SYNCRIP DLC1 PLAC8 PRAME RGS5 MAP4K4 MFSD12 MAGEA12 FLNA
CCDC86 AREG SATB2 CLIC5 RPIA ODC1 DDX10 DCHS1 TOP2B SH2B3 KLK10 EPHA2 EBNA1BP2 MAGEA1 LOXL2 MEIS2 VWF DES JPT1 ARHGAP45 VCL ACOT9 COL6A3 NOP16 KRT17
TPM2 MAVS PIEZO1 ARL4A SEMA3C BMP4 TBC1D1 PIK3C2B MYH11 KLK2 EIF5B SERPINB2 SFN NEFH ZC3H12A KLF5 PSMD12 COL4A5 FERMT1 LAMC1 IER5 DRAP1 DLK1 FLNC RTCA
ATP1A2 TRAPPC3 MAGEA4 DKC1 POLG2 PHLDA1 ID1 SNAI2 TBC1D8 INPP4B LY75 MYO5A MAGEA3 ACSL1 COL18A1 HBEGF ACTG2 POLR3E LSM7 BAG3 KLF4 HMGCS2 AOC3 ARHGAP6 CDH17
MT1X ERAP2 AKAP12 MT1E SCD5 AXL MAST2 GABRE PI3 CLCA4 ANKRD27 NELL2 HSPB8 CXCL3 PLA2G2A PLK2 SERPINB6

Down-regulated or lower (243):
AGA, AKR1B10, AKR1C3, AKR7A3, ALDH1L1, ALDH2, ALDH3A1, ALDH6A1, ANKRD10, APLP2, ARPC4, ASF1B, ASPH, ATAD2, ATP6V1G1, AURKB, BACE2, BANF1, BBOX1, BET1, BEX3, BEX4, BNIP3L, C4BPA, CADM1,
CANX, CASP2, CCN3, CCNE2, CCNF, CCP110, CD1E, CD40, CDC42EP4, CDC45, CDCA4, CDK1, CDT1, CENPU, CEP57, CFH, CGRRF1, CHEK2, CHI3L1, CLDN10, CLU, COMT, CP, CPD, CPM,
CRBN, CRIP1, CRIP2, CRYL1, CTSO, CYB5A, CYP27A1, DAD1, DAZAP2, DBI, DDIT3, DEPP1, DHCR7, DHFR, DNAJA3, DNAJB9, DTL, DUT, EAPP, EEF1D, EIF5A, ELP5, EMX2, ENO2, EPHX1,
ERGIC3, EXOSC4, EZH2, FEN1, FGG, FIS1, FMO3, FMO5, FOLR1, FOXC1, FOXG1, FXYD2, FZD6, GATM, GCA, GCH1, GINS1, GINS2, GLUL, GOLGA7, GOLT1B, GPAA1, GSTA1, GUSB, HACD3,
HBB, HELLS, HERPUD1, HLA-A, HMGB2, HNMT, HPGD, HPN, HPRT1, HS3ST1, ID4, IDH1, IFI6, IL17RB, IL1R1, INSIG1, IRX5, ITM2B, JUND, KCNE4, KCNJ15, KCNJ16, KLF2, KRT19, KRT7,
LACTB2, LAMP5, LBH, LITAF, LMBRD1, LPCAT1, LTF, LY6E, MAD2L1, MAGED1, MAGT1, MANSC1, MAT2B, MBP, MCM2, MCM4, MCM5, MCM6, MELK, MMP7, MPZL2, MUC5AC, MXI1, NME5, NPC2,
NRGN, NSL1, NUSAP1, OAT, OLFM1, OXR1, P4HA1, P4HB, P4HTM, PCK2, PHGDH, PIK3R1, PLOD2, PMM1, POLD3, PON3, PPIC, PPP1R3C, PRDX2, PRDX3, PSAP, PSPH, PTN, PTP4A3, PUF60,
PYROXD1, QPCT, RAD51AP1, RBBP4, RBBP8, RBM47, RCBTB2, RFC2, RFC4, RFC5, RMI1, RNASEH2A, RPA3, RRM2, SELENOP, SFTPA2, SH3YL1, SHMT1, SHMT2, SLBP, SLC15A2, SLC16A4, SLC17A3, SLC25A1, SLC37A4,
SPINT2, ST3GAL5, SYNE2, TACSTD2, TAGLN2, TCEA1, TCEAL1, TCEAL9, TCIM, THY1, TLR2, TM7SF2, TMBIM4, TMED10, TMEM165, TMEM259, TMEM38B, TMEM45A, TMPO, TOP2A, TOPBP1, TOR3A, TPD52L1, TRAM1, TSPAN13,
TSPAN5, TSPAN6, TXNDC9, TXNIP, UBE2A, UBE2C, UCP2, UNG, USP1, VAV3, VCAM1, VPS72, VTCN1, WEE1, WFDC2, ZDHHC4, ZSCAN18, ZWINT
